CRCGN017_MCF10A.WT.HP_24H:P21
Homo sapiens, Harmonizome dataset Carcinogenome Chemical Perturbation Carcinogenicity Signatures

n-(2-bromo-2-ethylbutanoyl)urea 11.02 um perturbation at 24 h in MCF10A.WT.HP (Carcinogenome)

Set type: small molecule perturbation
Association: gene-small molecule perturbation associations by differential expression of gene following small molecule perturbation
Measurement: gene expression by L1000 assay

Increased expression (44):
- GARRE1 (granule associated Rac and RHOG effector 1)
- PPP1R13B (protein phosphatase 1 regulatory subunit 13B)
- CDKN1B (cyclin dependent kinase inhibitor 1B)
- ADRB2 (adrenoceptor beta 2)
- UGDH (UDP-glucose 6-dehydrogenase)
- CHAC1 (ChaC glutathione specific gamma-glutamylcyclotransferase 1)
- NDUFB5 (NADH:ubiquinone oxidoreductase subunit B5)
- THAP10 (THAP domain containing 10)
- HBB (hemoglobin subunit beta)
- DSCC1 (DNA replication and sister chromatid cohesion 1)
- LIN7B (lin-7 cell polarity scaffold B)
- UPK3B (uroplakin 3B)
- MYNN (myoneurin)
- COQ8A (coenzyme Q8A)
- PTK6 (protein tyrosine kinase 6)
- PLEKHF1 (pleckstrin homology and FYVE domain containing 1)
- TGM3 (transglutaminase 3)
- H2AZ2 (H2A.Z variant histone 2)
- IPCEF1 (interaction protein for cytohesin exchange factors 1)
- CCP110 (centriolar coiled-coil protein 110)
- LOC128966597 (MAL-like protein)
- MAP1LC3C (microtubule associated protein 1 light chain 3 gamma)
- TENT5C (terminal nucleotidyltransferase 5C)
- ZNF14 (zinc finger protein 14)
- PEX13 (peroxisomal biogenesis factor 13)
- ZNF248 (zinc finger protein 248)
- VCPKMT (valosin containing protein lysine methyltransferase)
- KHDRBS2 (KH RNA binding domain containing, signal transduction associated 2)
- CD226 (CD226 molecule)
- LRCH1 (leucine rich repeats and calponin homology domain containing 1)
- BAHCC1 (BAH domain and coiled-coil containing 1)
- UBQLN2 (ubiquilin 2)
- BANK1 (B cell scaffold protein with ankyrin repeats 1)
- TGM1 (transglutaminase 1)
- GNA15 (G protein subunit alpha 15)
- HOXD1 (homeobox D1)
- EVPL (envoplakin)
- RECK (reversion inducing cysteine rich protein with kazal motifs)
- SFTPD (surfactant protein D)
- TAF2 (TATA-box binding protein associated factor 2)
- PPIP5K2 (diphosphoinositol pentakisphosphate kinase 2)
- CXCR2 (C-X-C motif chemokine receptor 2)
- KLK13 (kallikrein related peptidase 13)
- BDKRB1 (bradykinin receptor B1)

Decreased expression (29):
- COG2 (component of oligomeric golgi complex 2)
- MAP4K4 (mitogen-activated protein kinase kinase kinase kinase 4)
- AURKA (aurora kinase A)
- SNX7 (sorting nexin 7)
- NCAPD2 (non-SMC condensin I complex subunit D2)
- BASP1 (brain abundant membrane attached signal protein 1)
- SEC16A (SEC16 homolog A, endoplasmic reticulum export factor)
- CBX6 (chromobox 6)
- DDX27 (DEAD-box helicase 27)
- TOMM34 (translocase of outer mitochondrial membrane 34)
- GALNT6 (polypeptide N-acetylgalactosaminyltransferase 6)
- URB2 (URB2 ribosome biogenesis homolog)
- CLPX (caseinolytic mitochondrial matrix peptidase chaperone subunit X)
- SLIT2 (slit guidance ligand 2)
- TIMM17B (translocase of inner mitochondrial membrane 17B)
- GMIP (GEM interacting protein)
- SF3B2 (splicing factor 3b subunit 2)
- HSPA1A (heat shock protein family A (Hsp70) member 1A)
- CDK5RAP1 (CDK5RAP1 mitochondrial tRNA methylthiotransferase)
- MTMR11 (myotubularin related protein 11)
- KTN1 (kinectin 1)
- ADGRE5 (adhesion G protein-coupled receptor E5)
- BCAR3 (BCAR3 adaptor protein, NSP family member)
- FTSJ3 (FtsJ RNA 2'-O-methyltransferase 3)
- FSTL3 (follistatin like 3)
- MTX1 (metaxin 1)
- B4GALT3 (beta-1,4-galactosyltransferase 3)
- MAN2A1 (mannosidase alpha class 2A member 1)
- CHST11 (carbohydrate sulfotransferase 11)
